Linifanib
Homo sapiens, Enrichr library LINCS L1000 Chem Pert Consensus Sigs

Set type: genes differentially expressed after treatment with a drug or compound
Resource: https://maayanlab.cloud/sigcom-lincs/#/Download

Up-regulated or higher (247):
A2M, ACTN1, ADA, AEBP1, AK4, AKAP12, AKIRIN1, ALDH1A2, AMD1, ANKHD1, ANXA3, APMAP, AQP1, AQP3, AQP4, ARAP2, AREG, ARG1, ARHGDIB, ARPC5L, ARPP19, B3GNT2, B4GALT5, BAG4, BBOX1,
BCHE, BCL2A1, BOP1, BRD2, BUD23, C7, CA2, CACYBP, CALML5, CAV1, CCNJ, CD59, CD9, CD93, CDC123, CDC25A, CDC42, CDH1, CDK5R1, CEACAM8, CFAP20, CFI, CFLAR, CLC, CLDN5,
CLIC5, CSTA, CTSH, CX3CL1, CXADR, CXCL14, CYB5A, CYP4B1, DCTPP1, DDHD2, DDX21, DEFA4, DIDO1, DNTT, DSTN, EIF4G1, EIF5A, EMP1, EMX2, ENC1, EPCAM, ERAP2, ESR1, F2RL1, FABP4,
FABP5, FABP7, FAM107A, FAM162A, FASTKD5, FBLN5, FBXO11, FCN1, FERMT2, FLNA, FOXG1, GADD45B, GAL, GLDC, GLIPR1, GLUL, GPM6B, GPX3, GTPBP4, GUCY1A1, HAMP, HILPDA, HLX, HOPX, HSP90AA1,
HSP90B1, HSPB1, ID3, ID4, IDH2, IFI27, IGFBP2, IL1RN, IL7R, JAG1, KCTD12, KLF10, KLF6, KLK10, KLK5, KLK6, KPNA2, KRT13, KRT14, KRT15, KRT23, KRT5, KRT6A, KRT6B, LAPTM5,
LDB2, LMNB1, LPL, LRRFIP1, LTF, LY6D, LYZ, MAFB, MAGEA12, MAGEA3, MAGEA6, MECOM, MGAM, MGP, MMP7, MMP9, MPO, MRPL42, MS4A3, MSX1, MT1E, MT1G, MT1H, MT1HL1, MT1M,
MT1X, MTPAP, MYBL2, MYH11, NES, NETO2, NFATC3, NFIB, NIP7, NOLC1, NOP56, NXT1, OLFM4, PARP2, PCNA, PDIA3, PDSS1, PELI1, PFKFB3, PI3, PLBD1, PLK1, PLN, PLP1, PLTP,
PNO1, PODXL, PRG2, PRNP, PROM1, PRPF19, PRR7, PSIP1, PSMA7, PTGER4, PTHLH, PTPRZ1, PUF60, RAB11FIP1, RAB14, RAB25, RBMS1, RCAN1, RDX, RFWD3, RGCC, RGS5, RHCG, RIPK4, RNASE1,
RNF138, RPIA, S100A12, S100A7, S100A8, S100A9, SCAMP1, SCGB2A2, SDC2, SERPINA3, SERPINB5, SERPING1, SFN, SFPQ, SHCBP1, SLIT2, SLPI, SNRK, SNRPB, SOX17, SPARC, SPARCL1, SPON1, SPRR1B, SRGN,
SUB1, TACC1, TACSTD2, TAGLN, TEX10, TF, TFDP1, THAP12, TIE1, TMEM109, TMEM123, TMPO, TPM4, TUBB, TYRP1, U2AF1, UBE2C, UGCG, USP7, YTHDF1, ZFP36L2, ZNF551

Down-regulated or lower (244):
ABCA1, ABCA5, ABCB6, ABCC3, ABHD4, ACADVL, ACOT13, ADGRG2, AGR2, AHI1, AK1, AKR1B1, AKR1C1, AKR1C2, AKR1C3, ALOX5, AMIGO2, ANKRD10, ANXA4, APPBP2, ARFGAP3, ARFIP2, ARHGAP5, ARMCX2, ASAH1,
ASNS, ASPH, ASS1, ATP2A3, AVL9, AVPI1, BASP1, BBS1, BCL2L13, BCL2L2, BET1, BEX3, BRD8, BTG2, C1RL, CACNA1A, CALCOCO1, CBX5, CCDC90B, CCDC92, CCNG2, CD55, CDC25B, CEMIP, CFB,
CHAC1, CHMP4A, CHN2, CITED2, CLGN, COA3, COL11A1, COL9A2, CST1, CST4, CTH, CX3CR1, CYP1B1, DAP, DDB2, DDIT3, DEPTOR, DGKD, DNAJA3, DNAJB2, DNAJC12, DOCK9, DPP4, EIF1AY, ELN,
ENPP1, EPB41L3, EPS8, ERBB3, EXOC1, EXOC7, FADS1, FAM117A, FAM50A, FBXW2, FOXF2, FTH1, GALE, GCNT3, GDF15, GMPR2, GNE, GOLGA5, GOLPH3L, GPX2, GPX4, GRAMD1B, GSE1, GSTM3, HBP1,
HMOX1, HNMT, HOXD1, HTATIP2, IRS1, IRS2, ITGA3, ITM2A, KDELR3, KDM5D, KLHDC10, KLHDC2, KRCC1, KYNU, LETMD1, LMO3, LRP10, LSS, LXN, MAMLD1, MAPK8IP3, MDFIC, MGAT2, MINDY1, MINPP1,
MLPH, MPV17, MUC5B, MYL5, MYL6B, NACC2, NAV2, NBEA, NBR1, NDUFB1, NEFH, NEU1, NID2, NIPSNAP1, NIT1, NMNAT2, NMRK1, NOTCH2NLA, NPC1, NQO2, NR4A2, NTS, NUPR1, NVL, OBSL1,
ORAI3, ORMDL2, OSBPL10, OSBPL3, OXA1L, OXLD1, PAEP, PAN2, PAPSS2, PDCD6, PDE4DIP, PEG10, PER3, PFKM, PIEZO2, PILRB, PJA1, PLA2G6, POLD4, PPFIBP2, PPP2R3C, PPP3CA, PTGES, PYCARD, R3HDM2,
RAB13, RAB5B, RAB9A, RELB, RETREG2, RFX5, RHOBTB3, RPRD2, RPS27L, RPS4Y1, RUFY1, SCD, SERPINB1, SETDB1, SH3BP4, SLC16A6, SLC25A6, SLC2A10, SLC35E2B, SLC38A10, SLC38A6, SLC67A1, SLC7A11, SMPD1, SNAI2,
SNAP25, SPATA20, SPG11, SQSTM1, ST18, STAT4, STC1, SULT1C2, SYT1, TAF10, TBC1D16, TBX3, TCEAL9, TECPR2, TFPI2, TGFBI, TIMM9, TIPARP, TMEM135, TNFRSF10B, TNFRSF11B, TOGARAM1, TOX3, TP53I3, TPCN1,
TSC1, TST, TUT7, UBE3B, USO1, UXT, VPS13B, VPS45, WASHC3, WDR19, WDR45, WHRN, WIPI1, WWC3, XPC, XYLT1, ZHX2, ZNF638, ZZEF1
